Organism: Homo sapiens
Source: Harmonizome dataset Carcinogenome Chemical Perturbation Carcinogenicity Signatures
Set type: small molecule perturbation
Association: gene-small molecule perturbation associations by differential expression of gene following small molecule perturbation
Measurement: gene expression by L1000 assay

Increased expression (43):
SERPINE1, SPAG4, HMGA2, IL1B, TRIB1, SRC, DUSP6, AGR2, DHRS2, RBP4, DYRK3, PPARG, FHL2, EGR1, ACADVL, COMP, ST6GALNAC2, LIF, KCNJ15, FOSL1, TIPARP, DUSP4, CCL20, NT5E, CHIC2,
DNAJB2, EGR3, TNFRSF6B, IER3, NRIP1, IL1A, GAS2, INPP1, RAB38, FAH, IFNGR2, TLCD3A, GALE, MYC, HOMER1, EPS8, PCK2, PNKP

Decreased expression (31):
- COG2 (component of oligomeric golgi complex 2)
- PRR15L (proline rich 15 like)
- DNAJB1 (DnaJ heat shock protein family (Hsp40) member B1)
- ATF5 (activating transcription factor 5)
- ADRB2 (adrenoceptor beta 2)
- TCEA2 (transcription elongation factor A2)
- SLC2A6 (solute carrier family 2 member 6)
- GADD45B (growth arrest and DNA damage inducible beta)
- HSPA1A (heat shock protein family A (Hsp70) member 1A)
- TICAM1 (TIR domain containing adaptor molecule 1)
- SNX15 (sorting nexin 15)
- TTC13 (tetratricopeptide repeat domain 13)
- DSG2 (desmoglein 2)
- GRWD1 (glutamate rich WD repeat containing 1)
- DAG1 (dystroglycan 1)
- STMN1 (stathmin 1)
- HERC6 (HECT and RLD domain containing E3 ubiquitin protein ligase family member 6)
- DNAJC15 (DnaJ heat shock protein family (Hsp40) member C15)
- VPS33A (VPS33A core subunit of CORVET and HOPS complexes)
- ZDHHC6 (zDHHC palmitoyltransferase 6)
- ITGAE (integrin subunit alpha E)
- SERF1A (small EDRK-rich factor 1A)
- MVD (mevalonate diphosphate decarboxylase)
- BRF2 (BRF2 general transcription factor IIIB subunit)
- CGRRF1 (cell growth regulator with ring finger domain 1)
- SNRNP25 (small nuclear ribonucleoprotein U11/U12 subunit 25)
- MYBL2 (MYB proto-oncogene like 2)
- GLOD4 (glyoxalase domain containing 4)
- TTC1 (tetratricopeptide repeat domain 1)
- BAG1 (BAG cochaperone 1)
- DCTPP1 (dCTP pyrophosphatase 1)

Gene set: CRCGN017_MCF10A.TP53.M_24H:C04
leflunomide 100.0 um perturbation at 24 h in MCF10A.TP53.M (Carcinogenome)
